Glasdegib
Homo sapiens, Enrichr library LINCS L1000 Chem Pert Consensus Sigs

Set type: genes differentially expressed after treatment with a drug or compound
Resource: https://maayanlab.cloud/sigcom-lincs/#/Download

Up-regulated or higher (247):
CEMIP, CDK2AP1, ITGAV, TPD52L2, IGF2BP3, TFPI2, TGM2, ENO2, DEFB1, ROBO1, DSC1, ACSL3, RPL10, NCKAP1, FADS1, TFRC, EMX2, PPOX, GCLM, IGHMBP2, MT1E, MAGEA4, P4HB, TRIB3, CHI3L2,
KRT7, CXCL10, TMEM223, HSPA8, ATP6V1D, CP, KRT10, VEGFA, SLC17A6, TRAPPC3, CCNL2, ATP1B3, GRAMD1B, MT1G, TIMP1, CTTN, AKR1C2, NXN, CHN1, NELL2, KRT14, NT5E, STAG3, EPS8, NNMT,
F5, AHSP, NUP85, CCN3, SLC39A14, MT1F, MT1HL1, MAF, MAMLD1, UCP2, AMIGO2, MCUR1, MOCOS, AHR, ATOX1, SUSD4, SSPN, GOLGA8A, SMAD1, PFKP, KRT16, NME4, NR4A2, DEGS1, FST,
CDH2, GNAI1, LSM3, HLA-DQA1, ELOVL4, POLE3, CHST2, TRAPPC4, HAL, PHLDA2, MICAL2, MAGEA3, RHOF, IKZF1, MICALL2, TSPAN4, SPP1, TRIM8, ZNF226, SERPINB3, NKX3-1, NETO2, STAT1, CXCL9, STMN2,
CSTA, PLP2, PIK3CD, SLC24A3, HOMER3, FLG, FHOD3, RAB33A, TBL1X, PRPF4, SLC39A4, COCH, AKAP12, ANXA3, SLC2A1, NOP56, KYNU, ABCG1, LUM, NDUFB1, MAGEA6, EXT1, PCNA, SNRPG, EPHA4,
KCNMA1, MRPS16, FKBP4, ATP2B2, TESC, PTGDS, SCO2, TMEM158, CHAC1, HSPA4, SLC5A6, FTH1, DLG5, ITGA3, GNG5, TNFAIP2, UPK1B, NVL, PERP, ID1, BDNF, NCAPD3, RTN2, MT1X, ASRGL1,
CCNB2, NUSAP1, MKKS, LSM5, DGKD, L1CAM, S100A2, RGS1, PPP2R3C, MRPL33, KRT6A, SIK1, KRT17, DUSP4, ACTN1, CXCL13, COL4A5, MT1H, CAV2, NMU, RXRA, ZIC1, RELN, ERCC1, PVALB,
PIEZO1, TIMM10, UVRAG, CDKN2A, LGR5, HINT1, SCGB2A1, PDGFC, SCGB1D2, LSAMP, CLGN, AKR1B1, STC1, RELB, PGK1, SSBP2, CD40, PRKCA, COL7A1, IGFBP1, MT1M, PTK2, SOD2, JAG1, SLC6A8,
SNAP25, FKBP9, DDRGK1, MT2A, NTS, SERPINB4, MUC16, BASP1, NEFH, PARP2, CLEC7A, DPYD, RND3, VEGFC, LYPD3, PLXNA1, ZBTB18, SAP30, ZNF331, TENT4A, OXTR, IPO13, CYP24A1, STEAP1, PRAME,
CDH13, MLPH, ALOX5, SLC38A2, TXN, TGFBI, HDAC4, ARG2, TYMP, NAV2, ARNT2, HLA-DQB2, BCL2L1, INHBB, PAX5, SLC6A14, TIMM9, KRT23, SLC25A14, RUNX3, TUBA4A, SEMA3C

Down-regulated or lower (247):
ABCA8, ABLIM1, ACAA2, ACE2, ACKR3, ACLY, ACP5, ACSL5, ACSM3, ACTA1, ACTB, ACTC1, ACVR1B, ADGRG6, ADH1B, ADH1C, ADM, AGT, ALDH1A1, ALDH1A3, AMACR, AP2B1, AP3B1, APBB2, AQP3,
ASH2L, ATF3, ATP10B, AUTS2, AZGP1, BEX1, BIN1, BLNK, CALR, CAPRIN1, CASP1, CASP10, CBX5, CCRL2, CD34, CD69, CD93, CDC20, CDH1, CDH3, CDIP1, CEACAM5, CEACAM6, CEACAM7, CES1,
CFI, CGRRF1, CHP1, CILP, CLCA1, CLDN3, CLDN7, CLEC2B, CLIC3, CLIP1, COL9A3, COLEC12, CRABP2, CREB3L1, CREB3L2, CSNK1A1, CTSZ, CXCL14, DLD, DMBT1, DPEP1, DUOX2, ECM1, EFHD1, EIF1AY,
ELF3, EMP1, EMP2, ENPP1, EPHB3, ERAP2, ERLIN2, ESRP1, EXPH5, EYA1, FABP1, FABP4, FGFR4, FNDC3B, FOS, G0S2, GABARAPL1, GAPDH, GASK1B, GATM, GIMAP4, GLIPR1, GLT8D2, GLUL, GNA14,
GSTA1, GSTA4, GSTM3, GSTZ1, GZMB, HBB, HIP1, HIPK3, HOPX, HOXC10, HSPB8, IFIT2, IL1A, IMPA2, ITGA6, ITM2C, KANK1, KLF2, KLF9, KRCC1, KRT20, L1TD1, LAMA4, LEFTY1, LGALS4,
LMNB1, LPIN1, LPL, LPXN, LXN, MALL, MAP7, MBP, MCTP2, MFAP5, MMP1, MTUS1, MUC2, MYO5C, MYO6, NAT1, NES, NLRP2, NPY1R, NUDT9, NYNRIN, OASL, OLFM4, OLR1, ORM1,
PBX1, PCK1, PCTP, PDCD4, PDGFD, PDGFRL, PDLIM1, PDZK1IP1, PEG3, PGC, PIM1, PLA2G2A, PLAC8, PLPBP, PPP2R2B, PRF1, PROCR, PROM1, PRR5L, PSMD10, PSMD4, PTGIS, PTPN13, RAB11FIP1, REEP1,
REG1A, REG1B, REG3A, RGS5, RHOBTB3, RNASE1, ROCK1, RPS4Y1, RTP4, RUBCNL, S100A10, S100A14, S100A8, SAMD9, SASH1, SCAMP1, SCARB2, SCNN1A, SCRG1, SCYL2, SEL1L3, SELENBP1, SELENOP, SELENOT, SERPINI1,
SFRP4, SGPP1, SIPA1L1, SIRT3, SLC4A4, SMAD5, SPINK1, SPINK4, SPRY2, SPTBN1, SRC, ST6GAL1, STK10, STUB1, TBL1XR1, TFCP2L1, TFF1, TFF3, TGIF1, TIMP3, TLR4, TMEM100, TMEM14A, TMOD3, TMT1A,
TNFAIP6, TNNC1, TP53, TPD52, TRAM1, TRANK1, TRIM22, TSPAN8, TTC39A, TTN, TXNIP, U2AF1, UBE2H, UBE2I, UGT2B15, UGT2B17, VPS4B, YES1, YTHDC1, ZDHHC11, ZNF165, ZSCAN18
